Organism: Homo sapiens
Source: Enrichr library RNAseq Automatic GEO Signatures Human
Set type: genes differentially expressed between conditions of a GEO RNA-seq study

Up-regulated or higher (250):
ABCB6 AC007906.1 AC096949.1 ACSS1 ADAM19 AF011889.5 AIG1 AK4P1 AKAP12 AKR1C1 AL109923.1 AL358113.1 AMIGO1 ARHGEF18 ARHGEF34P ARHGEF6 ASIC3 ATP9A AUTS2 AVEN AZIN2 B4GALT6 BCL11A BCORL1 BORCS7-ASMT
BSCL2 C6orf47 CARD11 CASZ1 CCDC32 CCL5 CCNG1 CCR7 CCZ1 CD7 CHMP4A CHODL CIB2 CIDEB CLEC4C CLUHP3 COBL CRIM1 CSF2 CSF2RB CTSC CXCL9 CXCR5 DCLK2 DLG4
DMAC1 DNASE1L3 DNM3 DPH2 DPP4 DPYSL2 DUSP7 ELOF1 EPOP FAM110A FAM220A FCHSD2 FES FIS1 FLNB FNBP1L FNTB GATA1 GP5 GPR157 GPR180 GPR65 GSS GYS1 GZMB
H2AC19 H2AZ2 HAPLN3 HDHD2 HERPUD1 HLA-W HPGD HPGDS HSPA1L HVCN1 IFNA1 IFNA10 IFNA13 IFNA14 IFNA16 IFNA2 IFNA21 IFNA22P IFNA5 IFNA6 IFNA8 IFNL1 IFNLR1 IFNW1 IGFBP4
IGFLR1 IL2RA IMPACT INPP5E IRF4 IRF8 ISY1-RAB43 JAM3 JRKL KCNE5 KCTD19 KIR2DS4 KIR3DL2 KLF5 KRT18P57 KXD1 LGMN LIF LILRA4 LIN9 LRP8 LSM7 LTA LTB LZTS2
MAML3 MAP1A MAP2K6 MICB MRPL39 MTND4P12 MTRR MXRA7 MYCL N4BP2L1 NAPSB NBL1 NDOR1 NECTIN1 NEIL2 NELFA NELL2 NFIX NME4 NPTX2 NT5DC2 NTRK1 P2RY10 P2RY14 P2RY6
PACSIN1 PALD1 PALLD PATZ1 PAXX PERM1 PET117 PFKP PHB1 PHEX PIDD1 PIN1 PLCG1 PLCH1 PLEKHA4 POLM POU4F1 PPAN PRDX5 PTPRS PWWP2A RAB11B RAB37 REPIN1 RGS1
RHEX RIMS3 ROBO1 RP11-325O24.5 RP11-468E2.2 RP3-521E19.3 RP4-682C21.2 RPL27 RTF1 RTN2 S1PR1 SCT SDCBP2 SDK2 SEC61G SEMA7A SERPINF1 SFMBT1 SLC15A4 SLC25A38 SLC29A1 SLC2A1 SLC32A1 SLC67A1 SMC6
SMG1P4 SMPD3 SMYD2 SNAPC5 SOBP SPDYC SPIB SPTBN1 SSBP3 SSR1 ST6GALNAC4 STAT5A SULF2 SYNM TAF1A TAF4B TBC1D13 TCF4 TCF7 TCL1A TESK2 TFRC TIFAB TLR7 TMCC3
TMEM176A TMEM183A TNFSF12 TNFSF13 TOMM34 TOP1MT TP53TG3D TPM2 TRAT1 TVP23C-CDRT4 TYW3 UGCG VASH2 WDFY4 WRN XCR1 XIRP1 XIRP2 ZBTB9 ZFP36L1 ZNF324B ZNF473 ZNF608 ZNF862 ZNRD2

Down-regulated or lower (250):
AC009299.4 AC090094.1 ACE ACSL5 AFG3L1P AGAP3 AGK AIM2 ALDH3A2 ALK AMIGO2 AMY2B ANKUB1 AP000580.1 AP000687.1 APBB3 ARHGEF40 ARL11 ARL17A AS3MT ATP13A2 ATP1B2 ATP6V1A B4GALNT2 BAG2
BCKDK BEND3 BEST1 BMS1P1 BPI C5AR1 C5AR2 CATSPERE CCDC148 CCDC174 CCT5P1 CCZ1B CD84 CDCP1 CDKN2A CENPP CES1 CH507-9B2.1 CHEK1 CHRFAM7A CHRNA7 CHST15 CLCN6 CLDN6 CLEC4D
CPN2 CSF2RA CSTB CTD-2339M3.1 CUL4A CYP1B1 CYP2U1 DCSTAMP DDX18P5 DEFA1B DGAT2 DOK3 EBLN2 EDN1 EGR2 EMP1 EREG ERF ESPL1 EXOC3 FAM174C FAM229A FASN FBXL14 FBXL5
FCAR FKBP15 FPR2 FUCA1 GALNT16 GARS1 GAS2L3 GAS7 GLMP GNPDA1 GNPTG GPATCH2L GPR162 GRIP2 GSTZ1 H2AC14 HACL1 HAUS2 HBA2 HCG4P5 HEATR4 HEXA HIGD1B HRH1 HSD3BP5
HTR2B HTR7P1 IGFL4 IGHG1 IGHV3-49 IGHV5-51 IGKV1-16 IGKV1-39 IGKV1-5 IGKV1-9 INF2 INSIG1 JAKMIP2 KCTD7 KIAA0930 KIF18B LACC1 LAMP1 LHX4 LMNA LOC102724594 LOXL3 LPAR1 LRRC37A2 LRRC4
LRRC58 MATCAP1 MCOLN1 MDGA1 MIMS1 MMP19 MPV17L MRAS MROH1 MRPL20 MT-ND4 MTA2 MTCO1P4 MTG2 MTRNR2L10 MTRNR2L3 MTX2 NAA20 NAIP NFIB NPIPB3 NTMT1 OCLM PALS1 PCID2
PCK2 PCP2 PDE1B PDE8B PDLIM1P4 PDPR PHC1 PHGDH PHLDB1 PLCXD1 PLD2 PLEKHM1P1 PMS2P3 POLQ POMT1 POU2AF1 PPARG PPFIBP2 PPM1F PRKG1 PRMT1P1 PRRT2 PRUNE2 PTPN6 PTPRE
PTPRF PTTG2 RABGEF1 RAP1GAP2 RARG RBMS1P1 RHOC RNF122 RP11-153M7.3 RP11-958N24.1 RPS26 RRP1 SARS1 SBF2 SCARB1 SDC2 SEC24A SEC31B SELENOO SGMS2 SHMT2 SIDT2 SIPA1L2 SIRPA SIRPB2
SLC16A6 SLC23A2 SLC6A20 SMG1P6 SPATA31H1 SPINK1 SRA1 SRD5A3 SS18L1 ST3GAL6 STAG3L3 STEAP3 SUN1 TACR2 TAGLN TBC1D2 TCIRG1 TDP2 THBD TKTL1 TM2D3 TM4SF1 TM4SF19 TMEM198B TNFSF14
TPD52L2 TRIB1 TRIM16L TRMO TSTD2 TTYH3 TVP23A TWF1 TXNDC5 UMAD1 VAV3 VCAN VMO1 WASH5P ZBTB21 ZFP1 ZMYND15 ZNF135 ZNF341 ZNF385A ZNF548 ZNF576 ZNF674 ZNF773 ZNF814

Set: Rig-I Stimulated Old Young GSE100709 1
Study: GSE100709
